Organism: Homo sapiens
Source: Harmonizome dataset NIBR DRUG-seq U2OS MoA Box Gene Expression Profiles
Set type: drug perturbation
Association: gene-drug perturbation associations by differential expression of gene following drug perturbation
Measurement: gene expression by RNA-seq

Increased expression (10):
GAPDH CSNK2B RPL35 MT2A MT1E APRT DNAJC8 CST3 LMNA NT5C

Decreased expression (1):
- ZSCAN32 (zinc finger and SCAN domain containing 32)

Gene list: BB-79-GA42_10uM
Dose=10uM, Pratol (Novartis, 5320693)
Link: https://pubchem.ncbi.nlm.nih.gov/compound/5320693
